Gene set: LJP005 A375 24H-mitoxantrone-0.37
Species: Homo sapiens
Database: Enrichr library LINCS L1000 Chem Pert
Set type: genes differentially expressed after treatment with a drug or compound
Resource: https://clue.io/

Up-regulated or higher (128):
SFN, SNAI2, SERPINE1, EPAS1, ISCU, PIK3R3, H1-2, HMOX1, TENT5A, RND3, TRPS1, NFAT5, AKAP8L, TNIP1, SLC25A36, KIZ, H2BC5, ZNF274, ISG20, EPS8L2, TRIAP1, CADM1, COL4A5, FOS, PLK2,
INPP1, GSE1, PEG3, CES2, OSBPL3, DSP, TFRC, TUFT1, TBX3, ANKRA2, MAF, JUNB, MIR22HG, BCL2A1, PAEP, GUSBP3, DHRS2, CDC42BPA, TIGAR, IGFBP5, BRD2, SUPT7L, ACBD3, DDB2, ZMAT3,
H2BC12L, MDM2, GSDME, BAX, CX3CR1, RGS1, ATF3, EGR2, PTP4A1, BLCAP, KYNU, IL1B, CDKN1A, KDM5B, BTG2, DLK1, FHL2, ASS1, FDXR, IER5, ACKR3, JAG1, RSL1D1, DNAJB2, HLA-DQA1,
CLGN, PMAIP1, MYO6, N4BP2L2, H2BC12, NINJ1, HES1, SAT1, RRAD, PTN, NCF2, EGR1, PHLDA3, C1orf116, TNFRSF10B, ADM, DUSP1, H2AC6, RSRP1, CCL4, RPS27L, PHLDA2, SOD2, GAS6, NEAT1,
DUSP14, GADD45A, CGRRF1, TP53I3, SESN1, ZNF331, ABCG1, ACTA2, SELENOP, FAS, TNFRSF12A, PALLD, TRIM22, LIMK2, MTSS1, ICAM1, CD55, ODC1, RIOK3, KRT17, RRP8, DYRK3, SERPINB5, RELB, GADD45B,
CYB5R1, SOX9, TOB1

Down-regulated or lower (166):
MCM4, HNRNPA2B1, TRIP13, EDNRB, HNRNPA3, HMMR, CDKN3, PSPH, CENPA, MCM6, LMNB1, HMGB1, STMN1, FXYD5, SKP2, TTK, NUP85, SNRPA, PCLAF, NSD2, AURKA, ERO1A, PAFAH1B3, CBX5, NCAPG,
MELK, ALDH1A1, CDC25B, MCM10, IFI16, SPAG5, TACC3, IMPA2, CENPN, OIP5, MCM5, UBE2S, CDK1, NUSAP1, RNF130, LBR, LSM2, RRM2, RANBP1, FOXM1, KIF14, CEP55, TMEM97, IGFBP7, NETO2,
NFIB, SUMO2, ADD3, PGM1, TOP2A, NEK2, HMGB2, CDCA8, KIF23, HJURP, VRK1, GINS2, ENPP2, TMPO, CKS1B, ASPM, LMNB2, YWHAH, PIMREG, NES, IFITM2, PTP4A2, GTSE1, ESPL1, TK1,
CDCA3, PHGDH, DLGAP5, NME4, GAS7, CCNA2, YKT6, MAD2L1, KIF4A, TIMELESS, RHOBTB3, BIRC5, ANP32E, TSPAN13, RAD51, MCM3, TGFBR2, MKI67, SEPTIN11, PXMP2, JPT1, CDC25A, UBE2C, SUV39H1, PLK1,
SORBS3, KIF11, CDH2, CENPF, ELAVL1, SPC25, CDC20, FEN1, PYCR1, CDC42, GGH, KIF18B, SHCBP1, ASF1B, NEIL3, TUBB, IGHD, SET, NRGN, MYBL2, DPYSL2, PLK4, MGP, CENPE, KIF15,
KIF20A, ANP32B, AURKB, FSTL1, MEX3D, PRKCA, CBS, FGFR3, CALM3, DHFR, ERBB3, IFITM3, FHL1, BUB1, TRAPPC3, SPARC, TMEM109, DSCC1, CCNF, TPX2, GDI2, SEPHS1, PARP2, PRC1, CD81,
NCAPG2, BRCA1, NCAPH, DCK, NDC80, CHEK1, GINS1, ANXA1, SORBS2, HMGB3, PBK, TBL1X, HADH, RACGAP1, FABP7, FBXO5
